Organism: Homo sapiens
Source: Enrichr library LINCS L1000 Chem Pert Consensus Sigs
Set type: genes differentially expressed after treatment with a drug or compound
Resource: https://maayanlab.cloud/sigcom-lincs/#/Download

Up-regulated or higher (242):
ABCC5, ACD, ACP1, ACSL5, ADD3, ADGRG2, ADGRL4, ADH1B, ADIRF, AEBP1, AIMP2, AKAP12, AKR1C2, ALB, ALOX5, AMBP, AMDHD2, ANGPT2, ANXA3, ANXA4, APOBEC3B, APOH, ARHGAP29, ASNS, ASPN,
ASXL2, ATF4, BACE2, BACH2, BAHCC1, BCL2L1, BEX3, BIRC3, BMP4, BPI, CAD, CAVIN2, CBS, CCDC92, CCNG1, CD79B, CDK4, CDV3, CEACAM8, CEBPG, CEMIP, CHAC1, CLDN1, CLDN5, CNN3,
COASY, COL14A1, COL18A1, COL6A3, CPA3, CPB2, CPNE1, CRISP3, CSRP1, CTSG, CX3CL1, CXCL12, CXCL14, CYP4B1, DBN1, DCBLD2, DDIT3, DEFA4, DHRS2, DKK1, DLC1, DMAC2L, DMBT1, DNTT, DUSP9,
EIF2S2, EIF4EBP1, EIF5, EIF5A, ENOPH1, ENPP1, EPCAM, EPHA2, ERBB3, ERG, F5, FABP4, FABP5, FBLN1, FGFR1, FKBP11, FOXA2, FST, GAS2, GDF15, GNAS, GOT1, GPC3, GPNMB, GPR143,
GTF3A, GYG1, GYPC, HEBP2, HOXA10, HOXB7, HOXD1, ICAM1, ICAM2, ID1, ID3, IFITM2, IFITM3, IGF2BP3, IGFBP4, IGLL1, ISG15, ITGA6, ITPR3, JCHAIN, KANK1, KDELR3, KIF1C, KRT13, KRT18,
KRT19, L1CAM, LAMA2, LAMP3, LOXL1, LRRC15, LTBP1, LUM, LYPLA1, MCCC1, MET, MFAP4, MGAT4B, MGP, MME, MMP7, MPO, MRPL15, MTHFD2, MYC, MYH10, MYO5C, MZB1, NFATC1, NFKBIA,
NUP210, NXN, ODAM, OLFML2B, PCK2, PDCD10, PFN2, PHGDH, PHLDA1, PLA1A, PLK2, PLS1, PLS3, PNN, POLR2I, POU2AF1, PPP4R1, PRB3, PRDX4, PRELP, PRR7, PSAT1, PSCA, PSMD2, PTX3,
RBP4, RDH14, RELN, REPIN1, RETN, RIOX2, RIPK2, RNASEH1, RPS27L, RRS1, SCAND1, SCUBE2, SDC1, SELE, SEMA3B, SEMA3G, SHMT2, SLC12A7, SLC16A6, SLC2A10, SLC38A2, SLC7A1, SLC7A11, SLCO4A1, SMYD2,
SOX4, SPINK1, SRPX, SSR4, STC2, STK10, STK39, STN1, TACSTD2, TAF15, TBC1D16, TCL1A, TESC, TFPI, TFPI2, TGFBR2, THBS1, THBS2, TJP2, TM4SF1, TM4SF4, TMEM243, TNFRSF11B, TNNC1, TRIB1,
TRIB3, TSPAN14, TSPAN4, TSPAN8, TUBB6, UGCG, UPP1, UXS1, VAT1, VPREB1, VPREB3, VWF, WIPI1, XBP1, XPOT, ZDHHC11, ZIC1

Down-regulated or lower (249):
ABLIM1, ADCY7, ADGRG1, ADM, AGT, AHCYL2, AKAP7, ALDH3A2, ALG8, ALOX5AP, AMACR, AR, ATP10D, ATP6V1B2, ATP6V1D, ATXN1, AVPI1, BAALC, BASP1, BBOX1, BEX1, BMPR1A, CA2, CAMK1, CCL4,
CCR1, CCR2, CD14, CDC42EP4, CEACAM5, CEACAM7, CELSR1, CENPU, CERS6, CES1, CHGB, CHI3L1, CHST1, CHST7, CKB, CLCA2, CLDN10, CLDN8, COG2, COL5A2, COTL1, COX16, CPD, CPQ, CSPG5,
CTSS, CX3CR1, CXCL10, CYBB, CYP11A1, CYP1B1, DACH1, DDX10, DDX60, DENND1B, DERL1, DIXDC1, DMD, DMPK, DOCK10, DRC9, DYNC2H1, EFNB2, EGLN3, EGR2, ELOVL5, ENC1, ENPP2, EPHA3, FADS1,
FADS2, FAIM2, FCER1G, FGF1, FOS, FTH1, GADD45B, GALC, GALNT7, GATA6, GATM, GJA1, GLCE, GLIPR1, GOLM1, GPM6A, GPR37, GPRC5B, GRIA2, GSTA1, GSTA4, HLA-DQA1, HMGCR, HOPX, HSD11B1,
HSD3B2, HSPA14, HSPA4L, ID4, IGSF6, IKZF1, IRF8, IRS2, ITGAV, JMJD6, JUNB, KDM3A, KIF5C, KLF4, KMO, KRT81, KYNU, LGR4, LIMCH1, LMO2, LRRN3, LYN, MAF, MAOA, MAP3K5,
MAP7, MB, ME1, MED24, MEIS1, MLLT3, MMUT, MPPED2, MTM1, MTMR11, MXRA7, MYO10, NAT1, NAV3, NCAM1, NCAN, NCF2, NDRG1, NEBL, NEFH, NELL2, NPR3, NR1H2, NR4A2, NRCAM,
NRGN, NUSAP1, NXT2, OPN3, OPTN, OTULINL, OXR1, PBX1, PBX3, PCCB, PCDH17, PCK1, PDZK1, PFKFB3, PFKP, PHLPP1, PI3, PLAUR, PLEK, PLOD2, PMP22, PNMA2, PNMA8A, POR, PRAME,
PRKAR2B, PRKCA, PRKCB, PSD3, PSTPIP2, PTHLH, PTPRD, PTPRO, PUF60, RAB4A, REEP1, RGS4, RIMS3, RIN2, RNASE6, RRAS, RSF1, RTN1, S100A8, S100A9, SATB2, SCGB2A2, SCPEP1, SERPINE2, SGMS1,
SIDT2, SIK1, SKP1, SLC1A3, SLC22A4, SLC26A2, SLC44A4, SLC47A1, SLC7A7, SMPDL3A, SOAT1, SP2, SPOCK1, SPON1, SPP1, SRD5A1, SRGN, ST6GALNAC5, STAR, STUB1, STX1A, SUB1, TBC1D12, TBC1D31, TFEC,
TIPARP, TLE4, TLR4, TMEM158, TMEM176B, TMEM35A, TMEM45A, TOX3, TRIM36, TUFT1, TUSC3, TYROBP, USP7, VCAN, VEGFA, VIM, VLDLR, VPS45, WNT5A, WT1, ZEB2, ZNF226, ZNF274, ZNF331

Set: CGP-53353
